Organism: Homo sapiens
Source: Enrichr library LINCS L1000 Chem Pert
Set type: genes differentially expressed after treatment with a drug or compound
Resource: https://clue.io/

Up-regulated or higher (101):
- APOA1 (apolipoprotein A1)
- QKI (QKI, KH domain containing RNA binding)
- ID3 (inhibitor of DNA binding 3)
- CHML (CHM like Rab escort protein)
- RTN3 (reticulon 3)
- XK (X-linked Kx blood group antigen, Kell and VPS13A binding protein)
- LOC100508797
- PTN (pleiotrophin)
- TCF3 (transcription factor 3)
- HUNK (hormonally up-regulated Neu-associated kinase)
- CFAP298 (cilia and flagella associated protein 298)
- DTX2 (deltex E3 ubiquitin ligase 2)
- NPAS2 (neuronal PAS domain protein 2)
- PAX8 (paired box 8)
- UBAP2L (ubiquitin associated protein 2 like)
- LHFPL6 (LHFPL tetraspan subfamily member 6)
- NR4A2 (nuclear receptor subfamily 4 group A member 2)
- TBXA2R (thromboxane A2 receptor)
- IFI44L (interferon induced protein 44 like)
- DKFZP434A062 (uncharacterized LOC26102)
- NSUN6 (NOP2/Sun RNA methyltransferase 6)
- KLRC3 (killer cell lectin like receptor C3)
- KIF22 (kinesin family member 22)
- IL17RC (interleukin 17 receptor C)
- GRK6 (G protein-coupled receptor kinase 6)
- P2RY2 (purinergic receptor P2Y2)
- ZKSCAN4 (zinc finger with KRAB and SCAN domains 4)
- DRICH1 (aspartate rich 1)
- APOBEC3A (apolipoprotein B mRNA editing enzyme catalytic subunit 3A)
- CYP1A2 (cytochrome P450 family 1 subfamily A member 2)
- TP53AIP1 (tumor protein p53 regulated apoptosis inducing protein 1)
- PTPRC (protein tyrosine phosphatase receptor type C)
- PATJ (PATJ crumbs cell polarity complex component)
- KCNA3 (potassium voltage-gated channel subfamily A member 3)
- ACAD8 (acyl-CoA dehydrogenase family member 8)
- NUDT18 (nudix hydrolase 18)
- IDH3B (isocitrate dehydrogenase (NAD(+)) 3 non-catalytic subunit beta)
- JUN (Jun proto-oncogene, AP-1 transcription factor subunit)
- EPS15 (epidermal growth factor receptor pathway substrate 15)
- ERBIN (erbb2 interacting protein)
- LRP3 (LDL receptor related protein 3)
- COCH (cochlin)
- NOX5 (NADPH oxidase 5)
- AP3D1 (adaptor related protein complex 3 subunit delta 1)
- LDLRAP1 (low density lipoprotein receptor adaptor protein 1)
- PRKCI (protein kinase C iota)
- CPA2 (carboxypeptidase A2)
- PPP2R5D (protein phosphatase 2 regulatory subunit B'delta)
- CCND2 (cyclin D2)
- IFNW1 (interferon omega 1)
- TNFAIP8 (TNF alpha induced protein 8)
- DPT (dermatopontin)
- SEC63 (SEC63 protein translocation regulator)
- KDM4A (lysine demethylase 4A)
- CCNC (cyclin C)
- NOX4 (NADPH oxidase 4)
- WDR59 (WD repeat domain 59)
- TM4SF1 (transmembrane 4 L six family member 1)
- KLK13 (kallikrein related peptidase 13)
- PTMA (prothymosin alpha)
- OR1D2 (olfactory receptor family 1 subfamily D member 2)
- BCL6 (BCL6 transcription repressor)
- HSPA1L (heat shock protein family A (Hsp70) member 1 like)
- ARHGAP33 (Rho GTPase activating protein 33)
- LOXL2 (lysyl oxidase like 2)
- PSORS1C2 (psoriasis susceptibility 1 candidate 2)
- KCND3 (potassium voltage-gated channel subfamily D member 3)
- LOC145678
- CALU (calumenin)
- DMWD (DM1 locus, WD repeat containing)
- TM9SF1 (transmembrane 9 superfamily member 1)
- PIGF (phosphatidylinositol glycan anchor biosynthesis class F)
- ARHGAP19 (Rho GTPase activating protein 19)
- DCAF11 (DDB1 and CUL4 associated factor 11)
- IFT81 (intraflagellar transport 81)
- HUS1 (HUS1 checkpoint clamp component)
- SHTN1 (shootin 1)
- PRR14 (proline rich 14)
- INPP5D (inositol polyphosphate-5-phosphatase D)
- ITGA2B (integrin subunit alpha 2b)
- CLOCK (clock circadian regulator)
- KRT16 (keratin 16)
- RASGRP2 (RAS guanyl releasing protein 2)
- IL27RA (interleukin 27 receptor subunit alpha)
- KCNJ1 (potassium inwardly rectifying channel subfamily J member 1)
- CYP2W1 (cytochrome P450 family 2 subfamily W member 1)
- LTBR (lymphotoxin beta receptor)
- NOS2 (nitric oxide synthase 2)
- PPIA (peptidylprolyl isomerase A)
- ID4 (inhibitor of DNA binding 4)
- HNRNPA3 (heterogeneous nuclear ribonucleoprotein A3)
- BBIP1 (BBSome interacting protein 1)
- POU3F2 (POU class 3 homeobox 2)
- WFDC8 (WAP four-disulfide core domain 8)
- COX7C (cytochrome c oxidase subunit 7C)
- NR2E3 (nuclear receptor subfamily 2 group E member 3)
- MAPRE3 (microtubule associated protein RP/EB family member 3)
- PRPH (peripherin)
- PPFIBP2 (PPFIB scaffold protein 2)
- ABCC6 (ATP binding cassette subfamily C member 6)
- ATOSB (atos homolog B)

Down-regulated or lower (180):
CCL5, PSMD2, BBS4, APBB2, DNASE1L1, CES3, EHMT1, ASIC2, BTC, BSPRY, AMDHD2, HCN2, LYRM1, SMNDC1, ACAT1, ANKRD36BP2, ARPC2, FANCI, DUSP3, ADRA1A, METRN, GNPDA1, TCERG1, ESRRA, ADAM10,
ASPH, BHLHE40, COMT, KLF9, CALM1, IKBKE, HIKESHI, CD63, AURKA, CALML5, CANT1, DHX9, FOXG1, ARHGAP25, CLN5, RHOV, GALNT2, BICD2, FOLH1, ARID4B, ARIH2, AFM, ELAC1, PLEKHM1, APOO,
DOC2B, CACNB1, ATP6V1D, KLHL21, CIITA, CLCN7, PRR15L, DUS2, PRB1, FCHSD2, GFI1B, HROB, ABCA5, CHIC2, SCP2, CHI3L1, FBXO46, SH3BP5, EED, HDGFL3, CAMK1G, GAD1, BAZ2A, IL16, HTR3B,
CFLAR, CA12, SOX11, RAB3GAP1, CHMP6, CCL19, EML3, SKIC2, ABCA6, CUX1, CA7, ALAD, MYL9, CCN2, TIMP2, H2BC5, CDKL5, FNBP1, NGRN, CD86, ADH7, C2CD2, ACKR5, HEBP1, DNALI1,
IL4R, ARF4, ARHGAP28, BATF, ADAMTS2, HRH4, ACTB, COPS7A, PPIL2, AIM2, OARD1, ADCY10, CASP3, YJU2, CHD9, SYPL1, ETS2, ETFA, ALDH7A1, IFNA2, CRISP3, DHRS2, CTRL, CCL18, NAXD,
AGBL2, APEH, AQP1, FERMT2, CAPNS1, DNAI2, FGFR2, DEPDC5, DNAJC4, NNT, CDK14, DSG2, ATPAF2, EIF4E2, DAXX, EIF4EBP2, TMCO1, NPC1, ARID5B, CDK7, STAT5B, SLC25A14, HKDC1, ZNF451, HLTF,
HEMK1, NSG1, ATXN7L1, ABCF1, CNOT4, ESS2, ZNF586, PRR7, STAT3, AMACR, TBP, BNIP3L, SESN1, DNAJA3, IARS2, ACRV1, AKR1C1, CD84, ELF5, PSME2, RECK, CCT8, CYTL1, CEP83, CRY1,
IQGAP1, ASB1, FGF20, DNAJB4, CTSD

Gene list: CPC014 PC3 24H-BRD-U51951544-10.0
